Organism: Mus musculus
Source: Enrichr library HDSigDB Mouse 2021
Set type: gene signatures collected for Huntington's disease research
Resource: https://www.hdinhd.org/

Genes (18):
- Adcy1 (adenylate cyclase 1)
- C1qtnf4 (C1q and tumor necrosis factor related protein 4)
- Cacna1c (calcium channel, voltage-dependent, L type, alpha 1C subunit)
- Ccdc136 (coiled-coil domain containing 136)
- Cct3 (chaperonin containing TCP1 subunit 3)
- Fam163b (family with sequence similarity 163, member B)
- Gng13 (guanine nucleotide binding protein (G protein), gamma 13)
- Inpp5e (inositol polyphosphate-5-phosphatase E)
- Lin7b (lin-7 homolog B, crumbs cell polarity complex component)
- Micos10 (mitochondrial contact site and cristae organizing system subunit 10)
- Pde4dip (phosphodiesterase 4D interacting protein (myomegalin))
- Pttg1 (pituitary tumor-transforming gene 1)
- Rplp2-ps1 (ribosomal protein lateral stalk subunit P2, pseudogene 1)
- Rps2 (ribosomal protein S2)
- Septin5 (septin 5)
- Shox2 (SHOX homeobox 2)
- Stx1a (syntaxin 1A (brain))
- Thsd7a (thrombospondin, type I, domain containing 7A)

Gene set: Genes Down-Regulated In Corpus Callosum Of BN Vs WT Mice PMID31015293
Study: PMID:31015293
